# MGS664 Human vast lat 8wk exercised v control GSE27536

Organism: Homo sapiens
Source: Enrichr library SysMyo Muscle Gene Sets
Set type: genes differentially expressed in disease samples or models against controls
Resource: http://sys-myo.rhcloud.com/

Down-regulated or lower (104):
MED13L, MITF, SMARCA2, UPF2, DYRK2, KIF13A, JPH1, TXNL1, HOXA11, PFDN4, FAU, CCDC43, PYGO1, PRUNE1, PPP1R12B, KCNJ12, RP3-425C14.4, TCEA3, MRPL52, TBL1XR1, LSM5, LDAF1, NR1D2, KRR1, RBM15,
SELENOK, DDI2, RNF169, NR3C2, REX1BD, ACVR2B, SNHG6, LONRF1, KDM3B, RPUSD4, HTATSF1, UBE2V2, MACO1, PHF3, CRY2, EXOC8, TMEM160, LSM14A, FEM1A, ZNF770, TENT5C, CLCN3, CAPZA2, ECPAS, EPC2,
RP11-164P12.5, PSMD12, RP11-53O19.3, NEDD4L, METTL26, DHRS7B, CUL5, THRAP3, POLR2I, RNF126, CUL3, GNAL, FBXO32, LMTK2, GAMT, HIVEP2, TMEM101, UQCC3, KLHL24, CIAO2B, RP11-127B20.2, MRPS18C, RP1-28O10.1, AHCTF1, GNE,
TRIM63, GTF2H5, CEBPB, MAP2K2, TLE1, ZNHIT3, FOXO3, MSL2, NOSIP, RMND5A, DENR, TOR1AIP1, PITHD1, CACNG1, CBLL1, CAV3, USP47, TMEM65, SLIRP, TFEB, SLC20A2, JSRP1, GADD45GIP1, ZBTB4, SPRYD7,
CCDC59, TGS1, FXR1, P2RY1

Study: GSE27536
